MITF 501 Melanocytes knockdown GSE61966
Homo sapiens, Enrichr library RNA-Seq Disease Gene and Drug Signatures from GEO

Study: GSE61966
Set type: genes differentially expressed between conditions of a GEO RNA-seq study
Resource: http://www.ncbi.nlm.nih.gov/geo/

Up-regulated or higher (727):
CTSL, DNAJA1, TRIM28, ISG15, NQO1, CHCHD2, NCLN, SRRM2, STXBP1, DSTN, YWHAQ, LMO4, NBR1, NCS1, RPS12, SAMD4B, RPS3, ARPC4, ZMIZ1, MT-CO2, CALM2, CAST, SON, APOBEC3C, CAPN1,
MATR3, TMED4, MEGF9, HELZ2, ACSL1, DCBLD2, VGLL4, PFN1, ATOX1, CDK2AP1, ZCCHC14, RPL8, MFSD12, ANXA1, GNAI2, SERINC5, IFIT1, REEP5, RPL7A, ATP1A1, RHOC, LRP1, CAPNS1, CYSLTR2, SMG7,
MT-ND4, AKT1, FOSL2, ANGPTL2, NACA, PCDH20, MAGED2, CFL1, RPS15, UBC, PKM, RPL32, HMG20B, CALR, RPS25, HGS, FURIN, RPL21, ENO1, PGK1, LRRC8A, HLA-A, PPIA, ARL4C, PRDX1,
SNX9, MT-ND3, MRFAP1, BAG6, ITM2B, UBA1, RPS26, HSPA8, CD151, WDR1, VARS1, RPS10, ANKRD52, TBC1D16, CCN1, TP53I3, SAMD9, ANXA2, SLC1A4, USF2, CTNNB1, CD164, PDCD6IP, RPS20, IRS2,
RPL13, RPL37A, REPIN1, CHMP1B, CDH19, ZNFX1, YWHAE, ACTB, LGALS3BP, SLC7A8, CPEB2, RPL24, MOV10, CAVIN3, TRIB2, AC010970, RPS17, TPM4, TCP1, CLTC, CCT5, NNMT, UQCRB, ITGA5, PLOD1,
PPP2R1A, CEP170B, ABHD2, IGF2R, RPS7, CALU, RPL28, SFXN3, ACTR1A, PTBP1, TMSB10, PRPF8, SELENON, PRUNE2, COLGALT1, SRXN1, EEF2, TANC1, MIMS2, PTP4A1, SFRP1, RPL36A, OAS1, EIF3L, ATP5MC3,
LAPTM4A, AHCYL1, MDM2, CLIC4, FAM168B, G3BP2, CLPTM1, RNF213, HNRNPU, PLEKHB2, TXN, ATP2B4, TPT1, SET, IFI6, MORF4L2, ARF4, RPL27A, IFIH1, FAT1, AP1S1, LATS2, FBXO32, ID3, HSPA9,
SOX10, MT-CYB, SF3B1, TUBB3, CD109, NONO, UBR4, LGALS1, COPB2, PLD3, SLC4A2, GIPC1, GNB2, EPN1, SLC3A2, CAPZA1, MARVELD1, RPL11, NPM1, CDC42, TFAP2A, MT-ND4L, MYO1C, TUBA1B, MYOF,
RPS14, PTGES3, UQCRC1, CD44, ALDOA, CDC37, TMSB4X, COL11A1, CNOT12, PRNP, EIF3A, VDAC1, LDHA, CRIM1, FDXR, DUSP4, ATP5PB, CAP1, YBX1, SLC17A5, LRP10, TLN1, GNAS, G3BP1, TLE5,
ARCN1, TTYH3, AHNAK, GPI, EIF4A2, RPL27, EPRS1, CAVIN1, RPS27, STOM, TRPC4AP, THBS2, ANXA5, MT-CO3, SLC7A5, GARS1, SHISA5, TBX2, PCBP2, ATP6V0C, NCK2, FUS, AFF1, SGK1, ATP2A2,
RPSA, ATP9A, FAM53B, EPB41L3, VAT1, SERPINE2, ANXA4, P4HB, TIMP2, MMP17, CTSB, HNRNPA2B1, ZFR, RPS13, GAPDH, MIF, PMEPA1, TALDO1, LAP3, CCT6A, IFI44L, SEC31A, TAX1BP3, RBCK1, TSPAN14,
CNBP, EIF2AK2, RRBP1, DDR1, HNRNPD, EMP1, P2RX7, SRP14, HNRNPM, KIRREL1, NAV2, PARP14, RPL41, PYGB, RPS16, WARS1, RPS5, RPS3A, RBM3, PPP1R14B, CCN3, CSRP2, PTEN, ITGA3, AGRN,
NAMPT, CSRP1, RPLP1, ARPC3, STAT2, PTMA, PABPC4, LIPA, CAPRIN1, SORBS1, SH3PXD2B, CALM3, SQSTM1, LYPD1, DLGAP4, RTN4, SMPD1, IFITM3, SNAI2, RPL5, MMP14, CXCL1, ARMC9, ACTG1, SFT2D2,
PRRC2C, ST3GAL4, ESYT2, YWHAZ, PPP1CB, LAMB1, XRCC6, AGPS, CTTN, EIF4G2, CNP, TXNRD1, OAS2, SERF2, UBA52, SERBP1, TERT, SF3A1, RHOA, OCA2, PLXNB2, DDX60, COL18A1, C1orf198, RPLP2,
ARF1, ZYX, OAS3, PRRC2A, TMEM63B, CDKN1A, FKBP1A, DAG1, KIT, RPS8, RPL6, SOD1, ARHGDIA, FLNA, COPB1, ITGB1, ADAR, CIRBP, YWHAG, ABCB5, RND3, DYNC1H1, NEFL, IQGAP1, ZC3H7B,
KLHL21, RPL15, GANAB, S100A11, TPI1, PERP, LARP1, ATL3, PAX3, RPL18, LAMC1, DYNLT3, RPL35, GNB1, SURF4, GALNT2, TRIP12, ABL2, C11orf58, CLTA, CCT2, CSDE1, TRIM14, TPP1, RPL26,
HSPD1, GRINA, NAP1L1, CYCS, RPL10, CCT7, PARP9, EIF3M, CERK, YWHAB, MGAT5B, UBE2D3, SLC6A17, CHPF, TEAD1, DDX17, CEMIP2, TNFRSF10B, GNAI1, ACTN1, HLA-E, TMED2, SYNCRIP, DDX5, RPL19,
MT-ND5, NR4A1, NDST1, JAM3, EIF3E, TAP1, SPAG9, CIC, SOX4, DNAJB6, RPL10A, ARPC1B, RACK1, RPLP0, XRCC5, CLIP1, PSMD2, EEF1A1, PGAM1, RPL29, IFIT3, RPL7, STT3A, SEC61A1, PIK3R2,
TUBA1C, PRKAR1A, CCND1, RPL4, STIP1, RUSF1, ELF1, SHC1, PAFAH1B1, HNRNPH1, MT-ND6, FN1, ARPP19, TMEM59, SEC24C, STRAP, BSG, LGALS3, FBXW5, MAP4, MT-ND2, EIF4A1, FSTL3, RPL17, DKK1,
FKBP8, CCNI, RPL3, CYB5R3, COPE, SZRD1, WDR81, RPS24, CSNK1A1, COL4A1, ENTPD6, HOXB13, EIF3F, EIF1, SEC23A, MED15, RAB1B, DDX3X, PCBP1, ACTN4, LHFPL2, RPL34, PAM, CTNNA1, BTF3,
NUMA1, PRKD3, ATP5F1A, S100A6, CCT3, POLR2A, CKAP4, SLC38A10, MDH2, EIF3D, RPL31, RPS27A, RPS27L, PABPC1, OTUB1, CD276, NFE2L2, EIF5A, RPL30, NFE2L1, NEDD4L, RPL18A, SF3B2, H3-3B, EI24,
DBNDD1, RPL23, BLTP2, PTPRS, LITAF, RAC1, ANKRD28, TKT, SUPT5H, EIF3B, MT-ND1, WWTR1, PCSK1, MLPH, COPG1, RPS15A, TIMP3, NUCLEOLIN, GDI2, EIF4H, LRRC59, SLC25A3, EEF1D, CD59, EIF3I,
HNRNPK, FKBP10, HK1, PPP6R1, THBS1, SPTAN1, COL4A2, INPPL1, ACADVL, PHB1, SASH1, SFPQ, DSP, SPARC, U2AF2, STAT3, M6PR, DDB1, ACTR3, PLOD3, LAMP1, SLC25A6, MTPN, TUBA1A, HSP90AA1,
SLC71A2, FTH1, RAB5C, DYNLRB1, VCP, GNPTAB, ZFHX3, AEN, MFGE8, PKD1, DCTN1, MTMR9LP, RPS19, RAN, MARCKS, CDK4, RPL22, PPIB, APP, NCKAP1, PARK7, APLP2, PSAP, IRAK1, LPP,
TOM1, TM9SF3, ATP5F1B, CALD1, CDK5RAP2, HNRNPDL, KDELR1, IRF4, EPS8, TAGLN2, MYO5A, MYH9, TPM3, MT-ATP6, RPS29, RPS23, SYTL2, RUNX1, EEIG1, TOMM20, RPL23A, COL5A2, ITGB5, QKI, NIBAN2,
CAPN2, PA2G4, AGPAT1, HLA-C, CREB3L2, FAP, CNN3, SRPRA, RPL14, MTATP6P1, SND1, RPS2, CBX6, MT-CO1, RPL35A, CCT8, S100A10, RPS11, LMNA, SF1, PUF60, SLC16A6, HSPB1, ATN1, SPHK1,
WHRN, EIF3C, RAB2A, PHLDA1, LIMA1, MORF4L1, MAGED1, MYL12B, ARPC2, NPC1, IGFBP7, RPL13A, BTG1, COPA, GNG11, ACTR2, RPL37, AHCY, NOP53, PLEC, EIF4E, EEF1G, UBB, ENAH, PHACTR1,
MICAL3, CLSTN1, VIM, DAB2, H3-3A, B2M, FAU, CALM1, PPP2CA, TMED10, PARP10, CSNK1D, ANKRD11, HLA-B, SCARB2, MX1, HECTD1, ALCAM, L1CAM, CRTAP, HSPG2, MYL6, TMBIM1, TNFRSF12A, MGAT4B,
RPL9P8, RPS18, EIF4B, RPS6, MACF1, MEF2C, HTRA1, EEF1B2, CABLES1, EID1, MET, ABR, TWF1, AUP1, SOD2, STAT1, MTRNR2L12, HSP90AB1, PML, MVP, SHFL, LZTS1, HNRNPA1, HDLBP, LAMA1,
AP2M1, TMEM259

Down-regulated or lower (816):
HADHA, HSPA5, MYO18A, EPHX1, RAB3D, SLC39A6, FMN1, DAPK1, NBL1, KLHL7, SH2B3, AIF1L, HHAT, TRIM63, SERPINF1, MINDY2, RPS6KA5, INSIG1, GXYLT1, SLC2A10, ITM2C, EML4, ABCC2, SMS, USP38,
GPX4, CDK5R1, PDXDC1, BCAN, IGSF3, NRAS, PIK3R3, HTR2B, HYOU1, DNAJB11, RXYLT1, OTUD7B, STAT2, FBXL7, SLC43A3, ZC3H12C, FHOD3, EGR3, GLA, CTSA, HES6, TRPM1, HABP4, SDCBP, PURB,
CDK1, MIB1, SEL1L3, PLSCR1, NYNRIN, MDC1, DISC1, PICALM, GNG5, DOCK7, AEBP1, RPN2, EGR1, GPAT4, CA14, IFI16, FCRLA, MYH10, TUBB4B, ARRDC2, CLCN7, PFKFB4, LMAN1, RCC2, FAM120B,
MAP4K4, IRF4, RMND5A, SP110, MICAL3, TSPAN3, CPXM2, ZNF703, PTPRJ, ACTR6, TGFBR3, SMARCA4, LRRC4, NSF, UGGT1, FABP5, ADAM9, ASAH1, BBS5, EIF4G1, CLN6, HEXIM1, CDC16, GYPC, SLC19A2,
WDR26, FSTL1, C11orf96, WDFY1, TAP2, PLA1A, FNIP2, CYFIP2, PNPLA8, TRAF4, DR1, ASPM, PYGL, PLEKHO2, SWAP70, TRIM14, EID1, TMEM97, CCNB2, LPAR6, PPP1R15B, NOMO1, CLCN3, GUSB, ARHGAP5,
GINM1, YWHAQ, C5orf22, IFIT1, ERLIN1, IRF7, CDK4, GDPD5, IGF2R, AKAP12, MICOS10-NBL1, NRROS, VPS41, MDGA1, SHFL, NFKBIZ, DIPK1A, PLXNA1, AGRN, ANKFY1, PC, DYNLL2, TLNRD1, NSUN2, IP6K3,
PPARD, SDC3, IDI1, TLR4, SLC38A7, HMGCR, FANCI, RND3, PLTP, TDRD3, SH3PXD2A, SLC2A3, MBP, SAMD9L, TEX30, TBCD, GPR143, SCML1, SLC35F5, HLA-DMA, PMEL, FTL, LY96, TTYH2, SH3TC1,
MSMO1, TRIM5, UCN2, APP, MAST2, AIDA, DEPDC1, NEU1, ATP6V1G1, TYRP1, ZFC3H1, INTS3, ABL2, MTMR4, H2AZ1, ESF1, UBE3B, TECR, ATP1B3, MTMR6, BDH1, NOB1, TAP1, TAOK3, CDH1,
ELOA, IGF2BP3, RAB38, DLL3, PIP4P2, PAQR8, DDI2, CDC42EP3, CD68, UNG, MYO5A, MET, GBA1, IFI27, PDIA6, SLC20A1, PODXL2, ASB1, GHR, KIF4A, SNX8, BAZ1A, DST, GATAD2A, FAM20B,
ATP6V1B2, RPL22L1, TNFRSF19, SLC25A16, TMEM268, DTX3L, NEMP1, CANX, ZNF367, IVNS1ABP, INIP, GPAM, IFI44L, PRDM7, CHTF18, FAM13B, NHERF1, ERLIN2, CASP1, LAMB3, ADSS2, SCARF2, HBS1L, SLC18B1, ATP7A,
RCOR1, CENPN, ITGB3, LRP12, VPS26C, TYR, TRAK2, AURKA, WDR91, ABCE1, LMTK2, MKI67, P2RX7, ALDH1L2, TEAD1, XAF1, PIP5K1A, ATP8B2, OAS3, PDIA3, PLBD2, ENC1, ANLN, ADAM10, FARP2,
CDK6, RASGRP3, ARAP1, HTT, LAP3, HEXA, RANBP10, IFI6, KANK1, DAB2, RAP2A, CRTAP, RNF213, ABCC5, AVPI1, GMPR, RTN4R, ARHGEF40, PRR11, SEMA6D, GDF15, SMC4, NIN, NRP2, MAN1A2,
LMNB1, FKBP15, GRN, VAPA, NR4A3, MLANA, PFN2, RAB32, EIF2AK2, GPX1, NUP210, EGFL8, SHTN1, TNRC6A, CKS1B, GNPDA1, MAP3K12, PPP1R37, JAZF1, STX7, RP11-134F2, MLEC, SLC5A10, SLC11A2, NARS2,
ARHGAP31, VAMP3, LPIN1, VAMP7, ATP1A1, TMEM106C, CLOCK, CAPZA1, DMXL2, EPHA5, LIMS1, B4GALT5, TGFBR2, TMEM123, TMEM245, CTSL, PBRM1, NT5E, DNAJA4, PKD2, MAP1B, ALDH1B1, APOLD1, TIGAR, SEC23IP,
OGDH, NEDD4L, LRP1, DHX8, IFIT3, USP32, TPPP, VEPH1, GPR19, FAM174B, CCDC47, LAMA1, FKBP2, TUBB2A, KCTD20, MACROH2A1, SOD2, MACF1, PIMREG, CCNB1, CISD2, LAMC1, ROBO1, DICER1, CA8,
C19orf12, NABP1, CCNA2, CHPT1, RFLNB, CRACD, LINS1, GTF2H2B, RRM2, FYTTD1, CCND1, YOD1, ZDHHC7, TACC3, TRIM25, PDE4D, TXNDC12, TFRC, APOE, PLS3, PPT1, PER3, CDK2, FEN1, CRELD1,
NOMO2, DEPDC1B, CFL2, GOLM1, KIFC1, CIT, IFI44, NPAT, ANGPTL2, PTBP3, CHSY3, DDX60L, TMC6, ANKRD46, PLEKHA4, NES, LYPLA1, ACP5, RNF157, PPP2R3C, AKAP6, IL6R, GNPTAB, LONRF1, NCBP2,
KLF15, DNAJC3, CALM3, TPCN2, MDN1, ARHGEF18, KIF23, S100A1, MAPK14, MYEF2, ABCC10, ADAM15, TUBB4A, CHST11, FBXO25, CRYAB, MMP14, WDR11, SREBF2, ISG15, IFITM3, CPPED1, RHOQ, CORO1C, SMIM7,
DDOST, PENK, AVL9, IL11RA, ATP10A, BLTP2, NPC2, ALDH2, UBE2S, TXNDC5, PDIA4, SDF2L1, ASPH, SEMA5A, TBC1D14, BACE2, TGFBRAP1, GTF3C4, BTN3A1, TM9SF4, SLC35D2, SCUBE3, FYCO1, ATM, PIR,
USP18, NCAPG2, PIP4K2A, SAMD9, XBP1, SCRN1, TPP1, TMCC2, FZD6, ZNF106, PHTF2, PPIAP22, SPAG5, PTTG1IP, ASNSD1, RGS20, SNX4, SLC7A2, CYB5R1, CD46, LRPAP1, HPS4, PFKP, ENPP1, PRXL2A,
RAB11FIP4, SHC2, DDX60, ERP29, CYFIP1, GGH, PRC1, SPTBN1, CCDC171, TDRD7, EGR2, HEXB, ST6GALNAC3, PLXNC1, ZFAND5, THBS2, GAS7, ANXA6, ADAR, ST3GAL4, TFDP1, RAB5B, ZDHHC11, MID1, DUSP3,
AMDHD2, BPGM, TCAF1, UPP1, CPQ, HSP90B1, CD81, SCARB1, UGCG, MX1, HERC5, TNPO1, CAPN3, HMGCS1, MSC, FAM111B, RASSF3, CEACAM1, CDCA8, CXCL1, OAS2, PRKCH, EEIG1, URI1, KCNAB2,
RASA2, LRRC8C, ZC3H13, B3GLCT, GDF11, HAS2, KCNJ13, UBAP1L, MCOLN1, HMMR, LGALS3BP, CDH3, CTSS, OSTM1, COPS8, ITK, TMEM138, BEST1, NARF, OAS1, CTSZ, LDB3, PARP14, DAAM1, ABCB5,
TSPAN6, RIPK4, CD63, DHRSX, H1-0, ADCY6, SCD, GLO1, ZNF704, EDNRB, RPS6KA2, STRADB, ATP6V0A1, BCL2, HSDL1, PARP9, SLC25A13, CREG1, ETV3, CTSK, METTL9, ZFYVE26, KIF16B, VGLL4, WIPI1,
C6orf89, DIP2C, LGI3, GALNT1, EHD4, ERCC6L2, USP12, B4GALT6, SLC24A5, PARP10, ABHD10, HJURP, RAB27A, SGSM2, GALNT3, ACADM, CALR, DTL, BUB1, SVIP, NDUFB2, PLEKHA5, TMEM98, CEP55, GNPTG,
PIK3CD, ST6GALNAC2, CTSD, LRCH1, UBE2C, RIGI, GPM6B, TWIST1, SLC25A5, JUNB, CTNS, MANF, ITGA7, RPS24, MTHFR, STAM, MCM6, RPA1, ECT2, ALDOC, MYO1D, NUCB1, UBL3, PRKCB, HIP1,
SEMA6A, CNTNAP1, NFE2L1, ETV5, IFFO1, RTF1, ENO2, PRRG1, WARS1, TRPM7, ANK2, PIK3CA, DHX58, GGA2, TYMS, GYG2, AK5, EIF4EBP2, CFAP61, CDS2, ZDHHC11B, TUBB, LPCAT1, HP1BP3, CAPN5,
S100B, TSPAN10, MYDGF, MOSPD2, PROS1, BHLHE41, KPNB1, URB1, AC023283, SNX19, PLK3, RTTN, RAP1GAP, AP1G1, MYO1B, RGS12, SP100, GLMP, SAMHD1, HES1, ENTPD4, NUFIP2, RETSAT, ECM1, ERG28,
GUCY1A2, VPS18, P4HB, RALB, PIK3AP1, TMEM181, MICAL1, GREB1, MME, DUSP6, SLC25A39, PPAT, NAGLU, CTNNB1, STAT1, NASP, PSAP, CLN8, ZWINT, PCBP4, KTN1, MXRA7, PSAT1, SHCBP1, MLXIP,
C10orf90, APLP2, ITPKB, DCT, SULF2, GRK3, NRN1, CDC6, HMGB2, IL1RAP, GSTP1, C21orf91, ETS1, EPG5, DYNC1H1, SNX5, CENPF, SIRPA, LDLR, ATP6V1C1, IVD, VWA1, GNG10, PAEP, LRP8,
USP1, PLP1, PARP1, ACER3, QPCT, PLCG1, SPP1, NMU, SACS, ENDOD1, UBE2D2, FBXO10, SYDE1, ADCY1, IGSF8, ESRP1, TONSL, TRPV2, TACC1, ATP6V0B, SLC35D1, SLFN5, MYO10, FRMD4B, SCPEP1,
FASN, BIRC5, STOM, MGAT5, DDX3Y, TMED10, CSPG4, GNS, ZFYVE16, HINT1, ERMP1, MCFD2, OBSCN, LAMB2, SORT1, BST2, MCAM, MITF, IQGAP3, PPP2R3A, FKBP10, CHD3, RRP1B, SQSTM1, PEAK1,
STT3B, SLC37A3, HELZ2, JAG1, BCL2A1, MTUS1, ATAD2, CDC20, TM7SF3, TRIM22, SLC24A4, CD320, SHB, GRAMD2B, ST3GAL6, TOP2A
